Organism: Mus musculus
Source: Enrichr library SysMyo Muscle Gene Sets
Set type: genes differentially expressed in disease samples or models against controls
Resource: http://sys-myo.rhcloud.com/

Up-regulated or higher (300):
9530068E07Rik, Acox1, Acta1, Acta2, Actc1, Acvr2a, Acyp2, Adprh, Adrb2, AI464131, Akt2, Aldh1a1, Amotl2, Anapc16, Ap4s1, App, Arfgap3, Arl6ip5, Asah1, Asl, Atp11a, Atp13a3, Atp6ap1, Atp6v0b, Atp6v0d1,
Atraid, BC004004, Bckdha, Bcl2l2, Bcl6, Bin1, Btg2, C1qtnf3, Capn6, Casp12, Cavin2, Ccdc80, Ccn1, Ccn4, Ccn5, Ccnd3, Ccndbp1, Ccng2, Cd164, Cd200, Cd81, Cd82, Cdh13, Cdh15, Cdk2ap2,
Cdkn1a, Cebpd, Cfl2, Chpt1, Chrnb1, Clk1, Cltb, Cnn3, Col3a1, Col5a1, Col6a1, Col6a2, Col8a1, Copz2, Cpq, Cst3, Ctsa, Ctsd, Cyb5r3, Dcaf11, Dcaf8, Dcn, Ddt, Dennd2b, Dhrs7,
Dipk2a, Dmpk, Dnajb2, Dnajb9, Dpp7, Dusp1, Dynlrb1, Ebp, Egr1, Egr2, Emc2, Emp2, Nbl1, Ergic3, Etfbkmt, Fas, Fbxo8, Fhl1, Fkbp7, Fkbp9, Flcn, Fnta, Fos, Fst, Fto,
Fzd2, Gabarap, Gadd45a, Gas1, Gem, Ginm1, Glrb, Gpc4, Grina, Grn, Gsn, H19, H1f2, H2bc4, Hexa, Hibadh, Higd2a, Hmgcs1, Hsbp1, Hspa1a, Hspa1b, Hspb2, Htra1, Idh1, Ier2,
Ifi27, Igfbp3, Igfbp5, Il6st, Inpp5k, Islr, Itfg1, Itgb5, Itm2a, Itm2b, Ivd, Jam3, Kat2b, Kifap3, Klf3, Lamb2, Lamp1, Lamp2, Laptm4a, Ldaf1, Ldlr, Lgmn, LOC100861722, Lonp2, Loxl1,
Lpin1, Map1lc3a, Map1lc3b, Mapre3, Matn2, Mcee, Mgp, Mllt3, Pfn2, Msmo1, Mthfr, Mtm1, Mtss2, Mvd, Mvp, Mybph, Myl4, Mylk, Mylpf, Nbr1, Ndufv3, Nedd9, Nfe2l1, Nid2, Nnt,
Npdc1, Nsdhl, Nucb1, Ogn, Omd, Ormdl3, Osbpl5, Osmr, Oxct1, Pcolce, Pcyox1, Pdgfrb, Pdha1, Pgrmc2, Phka2, Pitx2, Pld3, Plk2, Plpp1, Pltp, Plxna2, Pnrc1, Pon2, Postn, Ppp3ca,
Ppp3cb, Prkar1a, Prnp, Prss23, Psen2, Ptgis, Pttg1ip, Pmp22, Pygm, Rab11fip5, Rabac1, Rit1, Rmnd5a, Rnf103, Rnf13, Zfp36, Rnf181, Rprm, Rtf2, Rtn2, Rufy1, Saraf, Saysd1, Sc5d, Scd1,
Scd2, Sdc2, Sec14l1, Sema3b, Serf2, Serinc3, Serpinb1a, Serpinb9, Sesn1, Sgca, Sgcb, Sirt2, Slc12a7, Slc6a6, Smpd1, Snapin, Sntb1, Snx13, Socs3, Sorbs1, Spart, Sqle, Srebf1, Ssbp2, Sspn,
Stam, Stard10, Stat3, Stc1, Sumf1, Susd6, Svil, Tapbp, Tbc1d23, Tbcel, Tbx15, Tcf4, Tcn2, Tgfb3, Tiparp, Tlr6, Tm2d2, Tmem123, Tmem43, Tmem9b, Tnks2, Tnnc1, Tnnt3, Tpm2, Tpp1,
Tprg1l, Trappc2l, Trp53inp2, Tspan7, Tspyl4, Tubb2a, Txndc16, Ube2a, Ube2b, Ubxn6, Use1, Vkorc1, Vps26c, Vps28, Vps53, Wdr26, Wls, Xbp1, Zbtb47, Zeb1, Zfp322a, Zfp36l1, Zfp622, Zhx1, Zscan21

Set: MGS327 Murine prim myotube MyoD deficient d4 diff v d0 diff GSE10430
Study: GSE10430
